Organism: Homo sapiens
Source: CM4AI KOLF21J CRISPRi Gene Perturbation Atlas, Harmonizome

Up-regulated genes (234):
COL9A2, ADAT3, PRELP, SLC46A2, MSS51, SLC3A2, CLPSL1, SPATA31H1, NLRP6, FBXO16, CLOCK, PFN4, GCFC2, MT1H, FCER2, SLC38A3, IL1A, IHH, BEAN1, PROM1, CAMK2B, HAGH, RAC2, TAS2R5, THEMIS,
PPP1R27, ACKR1, DPRX, CLDN5, CMPK2, TMSB15A, HLX, FAM240A, VSNL1, PRDM7, NCKAP1L, MZT2B, C17orf114, GNG13, UBLCP1, MYL6, TENM2, CIMIP2A, CLEC18B, LDHC, ZNF556, HBM, ZNF648, CFHR4, MS4A15,
ALPK2, PCDHGC3, RPEL1, SCNN1B, MOCOS, TPPP2, PATE4, IMPG1, PKN2, C8orf89, ADAMTS9, APOH, CTSF, ENTPD3, AVPR1B, TNR, DMBX1, ZMAT4, RPS14, TMC2, TMEM270, ECD, MT3, TTR, NME8,
CABS1, MOS, TMEM176B, PAH, SIGLEC9, PHF24, NCAPG2, GRXCR1, ZNF683, NPAP1, KCNK7, MYT1L, ADGRA1, AMIGO3, RBP4, PTPRQ, TRIM29, CHRNA6, RRM1, KRTAP5-11, EEF2KMT, TUBB4A, ISCA1, PDZRN4, TTLL10,
TMPPE, FNDC8, FAM81B, NOD2, FAXC, MDGA1, TDRD6, RPS6KA3, CMTM2, HCAR1, OVOL3, SLC22A7, RPL30, GDF6, PPIL4, EPX, HLA-DPA1, THSD1, CATSPER4, CHRNA1, GPR85, HLA-DOB, VAMP7, SLC39A12, MCU,
ARMC12, CALCA, ABLIM3, DNAJB13, PRODH, IL18R1, ZNF831, CEP76, TRAPPC6A, CDRT15L2, CRACDL, UBQLNL, KLF4, CCNI2, ZMYND15, YPEL1, ASCL3, SH2D6, H1-6, LOXL4, CD86, H2AC14, LARGE2, PLN, FSHR,
TMEM41B, SPINK4, CLEC9A, ADAD2, SMCO1, CCDC185, PDK4, CLDN9, KRT222, VAMP2, IRAG2, CALHM3, KLHL18, LCN1, TEKT5, SPMIP2, ELF1, TMEM119, ANKRD30A, TLR7, IL19, MAJIN, CCDC9B, H4C15, HLA-DQA1,
PARD6G, CAPS, ZFP62, BBS2, E2F6, SUMF2, TBX1, HSD11B1, SLC12A3, FER1L6, IRF8, SELPLG, PITX2, DENND1A, DDX59, CX3CR1, ANGPTL6, CFAP97D1, FPR2, FREM1, LOC124906010, BLTP2, EPPIN, SFXN1, OR13A1,
OTC, NHLRC4, DYNAP, CARD6, RNF224, LGALS12, CRHR2, NBPF10, TMEM132C, TAT, SIL1, CSMD3, TMT1B, TMPRSS12, CCT4, OR6C76, OR5H14, CXCR6, GNG5B, ERICH4, RPL18A, RGS8, PLA2G2A, RPS18, VSTM2A,
ANXA5, DAO, ERICH6B, SPDEF, THPO, KISS1, HCN2, SPINK9, SLC25A45

Silenced gene: ELP1
